CPC003 HA1E 24H-cct 018159-10.0
Homo sapiens, Enrichr library LINCS L1000 Chem Pert

Set type: genes differentially expressed after treatment with a drug or compound
Resource: https://clue.io/

Up-regulated or higher (34):
WNT7A, AFF1, PKLR, CHCHD7, ZNF365, PPIA, CYP2A7P1, DPF2, NCR3, GRIN1, IL16, FZD9, PDE4DIP, DCTN5, NBR1, ARHGAP25, EHD2, GOSR1, IMPDH1, TGFBR2, PCM1, TAX1BP1, MEIS3P1, CYTH1, MBNL1,
TDRD3, MELK, TAFAZZIN, OASL, EID1, KPNB1, CYP2E1, HSPH1, WSB2

Down-regulated or lower (64):
- SPAG7 (sperm associated antigen 7)
- GGA1 (golgi associated, gamma adaptin ear containing, ARF binding protein 1)
- SLC5A6 (solute carrier family 5 member 6)
- ASB9 (ankyrin repeat and SOCS box containing 9)
- CACYBP (calcyclin binding protein)
- CLEC7A (C-type lectin domain containing 7A)
- PRCP (prolylcarboxypeptidase)
- DKC1 (dyskerin pseudouridine synthase 1)
- AP1M2 (adaptor related protein complex 1 subunit mu 2)
- FAIM (Fas apoptotic inhibitory molecule)
- CTNND1 (catenin delta 1)
- AP3D1 (adaptor related protein complex 3 subunit delta 1)
- CDC42EP4 (CDC42 effector protein 4)
- ACSBG1 (acyl-CoA synthetase bubblegum family member 1)
- EIF3M (eukaryotic translation initiation factor 3 subunit M)
- HDGFL3 (HDGF like 3)
- CCDC59 (coiled-coil domain containing 59)
- BHMT (betaine--homocysteine S-methyltransferase)
- C11orf71 (chromosome 11 open reading frame 71)
- CPS1-IT1 (CPS1 intronic transcript 1)
- COL10A1 (collagen type X alpha 1 chain)
- CCL18 (C-C motif chemokine ligand 18)
- CCDC81 (coiled-coil domain containing 81)
- ANKRA2 (ankyrin repeat family A member 2)
- GABRR2 (gamma-aminobutyric acid type A receptor subunit rho2)
- PXN (paxillin)
- ATP2C1 (ATPase secretory pathway Ca2+ transporting 1)
- COL4A3 (collagen type IV alpha 3 chain)
- CARTPT (CART prepropeptide)
- EIF5A (eukaryotic translation initiation factor 5A)
- ADCY2 (adenylate cyclase 2)
- PTPRF (protein tyrosine phosphatase receptor type F)
- F11R (F11 receptor)
- PRKACA (protein kinase cAMP-activated catalytic subunit alpha)
- B3GALT1 (beta-1,3-galactosyltransferase 1)
- APC2 (APC regulator of Wnt signaling pathway 2)
- CIZ1 (CDKN1A interacting zinc finger protein 1)
- GMNN (geminin DNA replication inhibitor)
- MAPKAPK5 (MAPK activated protein kinase 5)
- TENT4A (terminal nucleotidyltransferase 4A)
- CDK5RAP3 (CDK5 regulatory subunit associated protein 3)
- ELOVL5 (ELOVL fatty acid elongase 5)
- KLK13 (kallikrein related peptidase 13)
- PSMD9 (proteasome 26S subunit, non-ATPase 9)
- DNPH1 (2'-deoxynucleoside 5'-phosphate N-hydrolase 1)
- GPR65 (G protein-coupled receptor 65)
- BNC2 (basonuclin zinc finger protein 2)
- PTPN1 (protein tyrosine phosphatase non-receptor type 1)
- ESRRA (estrogen related receptor alpha)
- SH3BP5 (SH3 domain binding protein 5)
- NAXD (NAD(P)HX dehydratase)
- RENBP (renin binding protein)
- CDK19 (cyclin dependent kinase 19)
- CREM (cAMP responsive element modulator)
- ASAP3 (ArfGAP with SH3 domain, ankyrin repeat and PH domain 3)
- CARMIL1 (capping protein regulator and myosin 1 linker 1)
- ACTG1 (actin gamma 1)
- AOX1 (aldehyde oxidase 1)
- HCN2 (hyperpolarization activated cyclic nucleotide gated potassium and sodium channel 2)
- CENPS (centromere protein S)
- AKT1 (AKT serine/threonine kinase 1)
- NOTCH1 (notch receptor 1)
- CDKN2D (cyclin dependent kinase inhibitor 2D)
- CD36 (CD36 molecule (CD36 blood group))
